# BRD-K23282736_-666_A375_6.0_h_10.0_um

Organism: Homo sapiens
Source: Harmonizome dataset LINCS L1000 CMAP Signatures of Differentially Expressed Genes for Small Molecules
Set type: small molecule perturbation
Association: gene-small molecule associations by differential expression of gene following small molecule perturbation
Measurement: gene expression by L1000 assay

Increased expression (53):
1060P11.3, ARHGAP29, ARNT2, CCN2, CD52, CD9, CDC50B, CLDN4, CPB1, EFNA1, EXT1, FTH1, GRIA2, GSN, H1-2, HBE1, HOXD1, IER3, INHBA, JCHAIN, JUP, KRT18, KRT23, KRT7, KRT8,
LAPTM5, LDOC1, LGALS2, LGALS8, LIMCH1, LOC100505650, LXN, MAP7, MEST, NNMT, PFKM, PLK2, PRAME, PRKACB, RTN1, S100A1, SCGB1D2, SCGB2A1, SERPINB9, SGK1, SLC11A2, SOCS2, SPINT2, TFPI2, TGM2,
TPD52, TPD52L1, TSC22D1

Decreased expression (14):
- PRKAR1A (protein kinase cAMP-dependent type I regulatory subunit alpha)
- DMD (dystrophin)
- HSPA1A (heat shock protein family A (Hsp70) member 1A)
- DEFB1 (defensin beta 1)
- PRDX2 (peroxiredoxin 2)
- PLTP (phospholipid transfer protein)
- GPM6B (glycoprotein M6B)
- RPS11 (ribosomal protein S11)
- C7 (complement C7)
- CBR3 (carbonyl reductase 3)
- MAFB (MAF bZIP transcription factor B)
- HMGCS1 (3-hydroxy-3-methylglutaryl-CoA synthase 1)
- RPL27A (ribosomal protein L27a)
- AKAP8 (A-kinase anchoring protein 8)
